Organism: Mus musculus
Source: Enrichr library Microbe Perturbations from GEO
Set type: genes differentially expressed after infection
Resource: http://www.ncbi.nlm.nih.gov/geo/

Up-regulated or higher (299):
Aco2, Acot7, Actb, Adgrl1, Akap12, Amph, Ank3, Ap3d1, Aplp2, Apoe, App, Arhgap21, Astn1, Atp1a2, Atp1b1, Atp2a2, Atp5f1d, Atp5pf, Atp6ap2, Atp6v0c, Atp6v0e2, Atp6v1d, Atp6v1g2, Basp1, BC094435,
Bex2, Bex3, Bptf, Cacng2, Cadm4, Cadps, Cadps2, Calm1, Caln1, Camk2g, Cap2, Cbx3, Cbx6, Cck, Ccn3, Cdc42bpa, Celf4, Cend1, Cep19, Cfap36, Cfl1, Chchd10, Chgb, Chn1, Cisd1,
Ckap5, Clk1, Clstn1, Clu, Cntn1, Copg1, Copg2os2, Cox6b1, Cox6c, Cpe, Cplx1, Cplx2, Cpne6, Csnk2b, Ctnnd2, Gatd3a, Dab2ip, Dbp, Dctn1, Dctn2, Ddx1, Ddx3x, Dnaja1, Dnm1, Dync1h1,
Dynll1, Dynlrb1, Dynlt3, Edf1, Eef1a2, Egr1, Eif3c, Emc2, Enc1, Eno1b, Epb41l3, Ero1a, Fabp3, Fasn, Fen1, Fez1, Fkbp3, Gaa, Gad1, Gap43, Gapdh, Gde1, Gm10335, Gm10709, Gm11702,
Gm11847, Gm12481, Gm12508, Gm16374, Ubb-ps, GM19558, Gm4076, Gm6788, Gnas, Gng3, Gprasp1, Gstp1, H2bc13, Hk1, Hmgcs1, Hnrnpa3, Hnrnpdl, Hnrnph1, Hnrnpu, Hpca, Hsp90aa1, Hsp90ab1, Hspd1, Ina, Ints6,
Itpr1, Kat6a, Kcna1, Kcnma1, Kif1a, Kif3c, Kifc2, Klc1, Klf9, Kmt2e, Ktn1, Kxd1, Larp1, Ldha, LOC100044627, LOC100503055, LOC100504837, LOC100504949, Lrp1, Lrpap1, Lxn, Ly6h, Lynx1, Macf1, Map7d1,
Mapk10, Mapk8ip3, Mbp, Mdh1, Meg3, Mgp, Mif, Mobp, Mprip, Mrpl27, Mycbp2, Myl12b, Myo5a, Nap1l5, Ncdn, Nckap1, Ncoa1, Ncor1, Ndrg4, Ndufa1, Ndufa5, Ndufs7, Ndufs8, Nedd8, Nefh,
Nefl, Nefm, Ngef, Nkiras1, Nptn, Npy, Nr4a1, Nrcam, Nsf, Nsmf, Ntm, Olfm1, Omg, Oxr1, Pacsin1, Pak1, Pclo, Pcp4, Pcsk1n, Pdcd5, Pebp1, Peg3, Pfdn6, Pld3, Plp1,
Plpp3, Pnkd, Ppa1, Ppp1r1a, Ppp3ca, Prkar1b, Prkcb, Prnp, Ptgds, Ptk2b, R3hdm1, Rab11b, Rab3a, Rap1gap, Rap1gds1, Rasgrf1, Resp18, Rgs17, Rgs8, Rpl21, Rpl23, Rpl23a, Rpl31-ps12, Rpl4, Rrp1,
Rtl8c, Rtn1, Rtn3, Rtn4, S100b, Sash1, Scg2, Scg3, Scn1b, Scn8a, Sec62, Septin3, Serpini1, Sfr1, Sh3bgrl3, Sh3gl2, Shank3, Sirt2, Slc12a5, Slc22a17, Slc25a3, Slc38a2, Slc4a10, Sltm, Snap25,
Snca, Snhg11, Snrpd2, Snrpn, Sorl1, Sparc, Sparcl1, Spock2, Sptan1, Sptbn1, Sptbn2, Sptbn4, Srsf5, Sst, Stmn1, Stmn2, Stmn4, Stxbp1, Sucla2, Syn1, Syne1, Syt1, Syt11, Tac1, Tceal3,
Tceal9, Tcl1b3, Tfg, Thra, Thy1, Timp2, Tjp1, Tma7, Tmem132a, Tmsb10, Tnrc6c, Tpi1, Tpr, Ttc3, Ttr, Ubc, Ubr5, Uqcrb, Vsnl1, Wasf1, Wnk1, Ywhab, Zrsr2-ps1, Zwint

Down-regulated or lower (301):
Atp5mj, Hpf1, Smim48, Abhd3, Actr3, Agt, Amfr, Apod, Arl6ip1, Arl6ip5, Arpc2, Atp1b3, Atp5f1a, Atp5f1b, Atp5mc3, Atp5pd, Atp6ap1, Atp6v0b, Atp6v0d1, Atp6v1b2, B2m, BC031181, Bcap31, Bnip3, Brk1,
Bsg, Btg1, C1qa, Calr, Capza2, Cbln1, Ccni, Cct5, Cct6a, Cct7, Cd81, Cd9, Cdc42, Chchd2, Chtop, Ckb, Cldn10, Clptm1l, Cnbp, Cops9, Cox4i1, Cox7a2l, Coxfa4, Cryzl1, Csrp1,
Cst3, Cstf2t, Ctsd, Ctss, Cyrib, Dars1, Dennd5a, Dnajb9, Dnajc12, Drap1, Dstn, Eef1a1, Eef1b2, Eef1g, Eef2, Eif2s3x, Eif3e, Eif3h, Eif3i, Eif4a2, Eif5a, Emg1, Eno2, Fau, Fbxw11,
Fis1, Fkbp1a, Fth1, G3bp2, Gabarap, Gabarapl1, Gabarapl2, Gabra6, Gatm, Gja1, Gjb6, Glrb, Glul, Rps18-ps6, Gm10268, Gm10269, H3f5, Gm13363, Gm13430, Rpl37rt, Gm16409, Gm4596, Gm5805, Gm6756, Gm8225,
Gnai1, Gng10, Golga7, Gpm6a, Gpr37l1, H3f3a, H3f3b, Hba-a2, Hbb-b1, Hexb, Hint1, Hmgn2-ps1, Hnrnpc, Hopx, Hsd17b12, Hspa5, Hspa8, Htra1, Itm2a, Itm2b, Itm2c, Laptm4a, LOC100048552, LOC100503721, LOC630855,
Lrrc58, Mal, Manf, Mat2b, Mlc1, Mmd, Mmd2, Mpc1, Mrfap1, Mt3, Naca, Ncald, Ndfip1, Ndrg2, Ndufa9, Ndufb4, Ndufb8, Ndufb9, Ndufv1, Nkain4, Nnat, Npc2, Nrep, Nrsn1, Oaz1,
Oaz1-ps, Ostc, P2ry12, Pcbp2, Pdia3, Pfdn5, Pla2g7, Plekhb1, Plekhb2, Ppp1ca, Ppp1cb, Ppp1cc, Ppp1r3c, Ppp3r1, Prdx1, Prdx5, Prdx6, Prkar1a, Prxl2b, Psat1, Psma3, Psmb4, Psmb5, Psmb7, Psmc5,
Ptges3, Ptma, Pvalb, Qdpr, Rab33b, Rabac1, Rac1, Rack1, Rbbp4, Rbx1, Rcn2, Rheb, Rhoa, Rhob, Rnaset2a, Rnd2, Rnf11, Rnf13, Rpl10, Rpl10a, Rpl11, Rpl12, Rpl13, Rpl13a, Rpl14-ps1,
Rpl15, Rpl17-ps10, Rpl18, Rpl19, Rpl22l1, Rpl24, Rpl26, Rpl27a, Rpl3, Rpl34, Rpl35a, Rpl36a, Rpl37a, Rpl38, Rpl39, Rpl5, Rpl7, Rpl8, Rpl9, Rplp0, Rplp1, Rplp2, Rps10, Rps11, Rps14,
Rps15a, Rps16-ps2, Rps2, Rps21, Rps23, Rps24, Rps25, Rps26, Rps27a, Rps27rt, Rps3, Rps3a1, Rps4x, Rps5, Rps6-ps4, Rps7, Rps9, Rpsa, S100a16, Sar1b, Sat1, Scd2, Sdhc, Sdhd, Selenof,
Selenok, Selenop, Selenow, Serinc1, Serpine2, Sgk1, Skp1, Slc16a1, Snu13, Snx17, Snx3, Spcs2, Spin1, Sptssa, Ssr3, Suclg1, Swi5, Synpr, Tcp1, Timm23, Timp4, Tm9sf2, Tmed2, Tmed7, Tmem147,
Tmem160, Tmem9b, Tmx2, Trf, Tsc22d4, Tspan13, Tspan3, Tspan7, Tuba1a, Tuba1b, Ube2d3, Ufc1, Uqcrfs1, Uqcrh, Use1, Vdac2, Vmp1, Vtn, Wsb2, Xbp1, Ywhah, Ywhaz, Chchd2l2, Zbtb18, Zfp526,
Zic1

Gene list: Plasmodium berghei ANKA_mouse_brain (C57/B6 mice)_GDS3145_microbe:194
Study: GDS3145
